Organism: Homo sapiens
Source: DSigDB
Evidence: expression signature from Connectivity Map microarrays

Down in PC3 cells (1):
- LINC00273 (long independently transcribed non-coding RNA 273)

Compound: asiaticoside
